BRD-K55144248
Homo sapiens, Harmonizome dataset LINCS L1000 CMAP Chemical Perturbation Consensus Signatures

Set type: small molecule perturbation
Association: gene-small molecule associations by differential expression of gene following small molecule perturbation
Measurement: gene expression by L1000 assay

Increased expression (209):
ABL2, PCSK5, PELI1, GOLGB1, PTHLH, FILIP1L, GUSB, HS2ST1, ZNF701, CCL2, OR1E1, BLVRA, GARS1, SLC30A1, ARID5B, ZNF212, H2BC12, RAB3GAP1, PIM1, ANGPTL4, LAMA2, PRSS16, LIMS1, CTSL, MMP26,
ADAMTS9, ANXA9, GAA, SYNE2, SERPINA6, PLLP, GCC2, CSNK1E, SNX29P2, ALLC, PLSCR2, ZNF654, CRAT, PER2, LRP4, GAD1, SEL1L, VWA1, PCBD1, PFKFB3, FOXJ3, DYNC1LI1, ADGRG1, SEZ6L2, TUBA3D,
SECISBP2L, EFNA1, LAMA3, MTMR3, MICAL3, PLAGL1, MCL1, SOX17, ADCY1, OR1G1, PKNOX2, GPR161, ETV5, KCNMB3, SNX19, NCALD, APOD, RYBP, NDNF, WNT11, PRKAR1A, ARAF, RORB, ITGA9, BCL9,
KCNA1, HTR3A, C1QL1, HIVEP1, CYLC2, OR11A1, MMP19, ZC3H11A, MATN2, ITIH5, CNDP2, LRRC49, LSAMP, YIPF6, CTSF, IGF1, ENDOU, NAP1L1, TNXB, VPS4B, CLDN17, SHB, PGR, MARK3, STXBP5L,
ZFAND6, MYRF, ZNF268, EGR3, WBP4, HNRNPDL, TJP3, KLF6, KLK13, CCDC47, COL9A1, CRYBG3, NECTIN2, FAM50A, NRIP1, MAGEA1, ADAMTS3, TSHB, SEMA4D, TRIM9, PLXNB3, TRIB1, EIF4A2, PTGS2, PRDM4,
FBLN2, ATF5, BAIAP2L2, CX3CL1, DDX5, LIF, MFSD11, SLC6A2, LDLR, TAAR5, LTB4R, TSSK2, DAG1, SRSF5, ELAC2, RNMT, ATG3, EP300, ACTL7A, FEM1C, TNFRSF10B, KDM7A, TRIM68, SERPINA5, OPRPN,
GABRE, STX18, SYT13, TPH1, PDZRN3, AATF, SDHA, BNIP3L, TEC, TPP1, RBBP7, SERINC5, NFYC, TGFBR3, TRPC6, HOXB6, TMEM74B, LTBP4, DGKA, MFAP4, OR3A3, RUNX1, INHBE, NR1H4, CHSY1,
SP2, GOLPH3, SFRP5, DDAH2, FLOT2, TNFRSF8, TMEM39A, CCDC93, YTHDC2, MAP1S, RBM5, CRYBG1, NPTX2, ISLR, CTNNA2, PLCXD1, TREML2, ATP9B, HMGCL, ERP29, FBXW4P1, SCNN1A, TTC21B, PTBP2, BAZ2B,
EIF4A3, LRP12, SLC19A3, SDHAP1, ABCA12, YY1AP1, CHODL, TUG1, OR2C1

Decreased expression (237):
TMEM209, BCS1L, PSRC1, UBAC1, XAF1, HMGB1, CD48, TRMT112, UCP3, CYP2R1, CHRNB1, ANAPC15, RRAGA, PIK3R1, KIT, CAPN1, LPAR3, CSNK1A1, SLC37A4, NOP10, PUS7L, MALT1, LDAF1, GPR65, ADCY8,
PARP8, GTF3C4, GM2A, MTPAP, RUVBL2, ITGB2, DNAAF5, DCAKD, NDC1, PPP2R2D, DLEU1, CCNB1IP1, ENTR1, CSTA, STX17, BRD3, C8orf44, ST3GAL5, CBR1, EIF3I, ACP6, SLC9D1, RUNX2, MRPL44, C9orf40,
TSPYL4, ID3, TIMM50, B4GALT1, PPP4R3A, MRPL49, OGFRL1, TBC1D1, TIMM10, MAPKAPK3, USPL1, RNASEH2B, SRRM1, AKR1B1, TZMP1, POLE3, MIR600HG, PDSS1, YME1L1, RFC2, HOXC10, LINC00339, INTS3, PSMA7, PERP,
APOC1, NHP2, STK16, CCDC88C, RSL1D1, UTP20, TBC1D22B, EXTL2, MILR1, ESRP2, XRCC4, PPID, MMACHC, FBXL2, FTL, PLPBP, REEP5, CEACAM6, ADARB1, MYO1B, CCDC6, IFIT5, NOC2L, CYBA, ASMT,
MCM10, NUDT21, PAFAH1B2, IFIT1, COPS2, FABP5, PFN2, RBKS, SNRNP25, ZNF22, ATG12, SMU1, AP1S2, S100A5, FZD7, PRDM16, RYK, RPS28, DENND1A, TFAM, TIAL1, TRIM13, PRDX2, ABCB7, DNAAF2,
UQCC1, ALDH3A2, BANF1, IGF2BP1, BCKDHB, RBL2, PPP3R1, CD52, TRIM17, ICAM3, ATF7, ENTPD2, SHQ1, RAB23, CDKN2B, LIAS, HIKESHI, RRAGD, HACD3, IFI44L, PYCARD, DARS2, ORC3, CUTC, ALDH1L1,
CDK6, MRPL57, RSAD2, C19orf53, NCAPD2, IFI30, ALPK3, GATA2, CA14, HDAC2, CEP104, ARPC1A, PIBF1, ANGPT1, NT5C3A, HTRA1, CRLF1, SOX11, MRPS18C, APOC2, ATG7, MTA2, PPP1R14B, MRPL23, ZNRD2,
TPCN1, IFIT3, LTA4H, MRPL11, STOML2, SNRPD2, ZNF276, DIPK1A, AKAP5, DEF8, NELFCD, ASMTL, CD33, EYA3, SELENOW, CRX, GDF2, NUP155, AKT2, POLR2L, N4BP3, UBE4B, IFIT2, CROT, GNPAT,
MRPS34, DDX47, TUBA4B, UCHL1, LLGL1, DBT, SNRPF, LONRF3, PLAAT2, HOXA6, CCRL2, PHB2, NQO1, KLHDC3, GLUD1, SUGCT, TMEM126B, GADD45GIP1, CYP7B1, DLGAP5, MTAP, CDX2, SSR3, RIC8A, POU4F2,
TG, PNO1, ERCC6L, CD300A, MGAT4A, CYP27A1, ALKBH4, LINC02249, PPAT, NDUFA7, AIF1, SYNCRIP
